# GALR2 GALP

Organism: Homo sapiens
Source: Enrichr library LINCS L1000 Chem Pert Consensus Sigs
Set type: genes differentially expressed after treatment with a drug or compound
Resource: https://maayanlab.cloud/sigcom-lincs/#/Download

Up-regulated or higher (247):
CRYAB, LPAR6, IL6, CEACAM6, IFI44, AKR1C2, CFD, RASSF4, NR4A1, EHF, FST, TFPI, VCAM1, CFB, AKAP12, LGALS3, CX3CL1, PIP, SORBS2, CXCL2, MMP9, GOLM1, OPN3, CCN2, SPARCL1,
ADIPOQ, OLFM4, CXCL5, PLAAT4, GAS7, SYBU, ST6GALNAC5, LYPLA1, EYA2, ZFP36, LY75, NREP, GAL, TMPRSS2, CXCL8, RAB11FIP1, TSC22D1, ZBTB18, MBP, EREG, VWF, VAMP3, CEACAM7, CASP10, OLFML2B,
PGGHG, DBI, ENPP2, LAP3, DENND1B, HSPA13, KAZN, IFITM1, RCBTB2, PNMA2, SLC26A3, MALL, RFC5, PAK1IP1, CYP1B1, FSTL1, SOSTDC1, APOBEC3B, TUBA1A, PLIN1, NRIP1, CXCL3, JAG1, ANK3, F13A1,
SPRY1, RRP12, PTP4A2, IFT57, MAB21L2, CPA3, SEMA3A, LTF, S100P, NVL, PLPP3, PCOLCE, FOSB, SOD2, IL13RA2, TPSAB1, C3, SLC2A6, GPX3, MARCKS, CD59, MLF1, RNF144A, SLC39A8, RRAGD,
TSPAN6, ADGRF5, RABGAP1L, TBC1D8, AIF1, EMP1, MAOA, GLA, PROM1, SCGB2A2, JCHAIN, NETO2, TPD52, ATF3, WASL, KLF4, CCL2, CIDEC, CD36, RETREG1, CES2, BIRC3, AXIN1, NEDD9, RND3,
FABP4, AQP1, TLK2, RAB32, CERK, CRABP1, ACKR1, SOX9, SFRP4, FOS, KLHL21, DNM1L, TNFAIP2, MMP1, CCN3, RGCC, CXADR, G0S2, SCGB1D2, CDA, CLEC7A, CNN3, CHI3L1, CXCL14, OXSR1,
CHI3L2, PKIG, KCTD12, NAMPT, GPM6B, DSC2, ID1, CCL20, PFKFB3, PMP22, F2RL1, PALLD, NLRP2, AHR, PLBD1, EGR3, TNS3, IER3, PRSS3, EFHD1, DHRS9, SOWAHC, DNAJC12, TXN, CA12,
MMP7, EAPP, FAM171A1, BANK1, TBX2, MTUS1, DLC1, CEACAM1, DMBT1, DHCR24, TPSB2, EFNB2, NKX3-1, PDP1, TGFB2, LIF, NOTCH3, EGR1, CD86, ALOX5, ITGBL1, PLVAP, PPIF, FGF1, CXCL13,
MS4A1, BTG3, ANK2, PEG10, DCLK1, C5AR1, SPINT2, DEGS1, RPS6KA5, CHST2, VPS37B, AGR2, MGP, CTSK, GEM, BCL3, CXCL6, CXCL1, IL17RB, LGALS2, NFIB, GUCY1A1, CCNE2, SRSF6, TRIB1,
ADAMTS1, CCN1, CDCA4, DYSF, ADAMDEC1, LPAR1, SLC31A2, IGFBP4, MMD, ACOT7, AKR1C1, RNF167, CD320, SUPV3L1, FMO2, P2RX5, LPL, IL1R1, MX1, PTGS2, PTP4A3, DNAJB6

Down-regulated or lower (244):
GAS1, ZIC1, FILIP1L, ATP2B4, TMBIM6, CLIC3, MAGEA6, PPIC, B4GAT1, SPAG4, ACTG2, COL1A2, JAK1, EFR3A, PDZK1, TUFT1, DIRAS3, AMIGO2, XK, OLFML3, MYOF, NT5E, HMGCS2, FAM162A, AUTS2,
SLC2A3, STAT1, DHTKD1, TRHDE, NPM3, CHAC1, NUDT9, PLXNA2, SPRR3, KIF14, PSG5, MCUB, CDC25B, TNFSF4, ANXA9, VTN, ZHX2, TRAF4, SORL1, DERA, DNAJB1, PTPN13, UXT, ERAP2, BLNK,
STXBP6, CCNG1, PDGFRA, MRC2, MUC5AC, IER5, MYO6, KLK10, PCK2, TBC1D2B, RNPS1, SLC1A5, CDH10, KANK1, PCCA, DKK1, TIMM22, SMARCA2, AHNAK, WNT4, TM4SF4, GOLGA8A, KIF5C, NKX2-2, SCRG1,
OGFOD3, CYP2C18, TRAPPC2, STK10, FOXD1, CST3, APOA2, CDH13, NOTCH1, HS3ST3A1, TDO2, MRPL12, NPY1R, ESRP2, CYP3A5, PRKCA, OXA1L, KDSR, SIAH2, DYNLT3, OLIG2, TCF21, MATN2, ACKR3, PCCB,
TPM2, TFF2, DCPS, WNK1, ABLIM1, SLC16A2, CDH1, ALDH5A1, DHRS2, SERPINA5, CLDN10, TMEM45A, WASHC4, HLTF, P4HB, KLK8, POR, PHYH, KIF5B, HEPH, GYPC, STAR, MAGEA3, KIAA0753, PPP1R12A,
HSPA5, EDEM1, ROCK1, APOA1, MAGEA12, YME1L1, HSD17B2, SLC7A5, SRPRA, XYLT1, TFR2, PAGE4, PTGIS, HES1, MEIS2, VTI1B, MSMB, NUCB2, COL16A1, SLC7A1, GATA4, ITM2A, SPINK4, AFF1, SDC1,
ALDH7A1, LRRFIP1, ABCA6, MAN2A1, BEX1, MACF1, OXTR, TM9SF3, ADM, LEF1, UBE2S, SERPINA1, APRT, RSRP1, SH3YL1, RAD23A, SOX11, PSMF1, TMPRSS4, TM2D3, PGAP1, SIDT2, TIMM17B, GLDC, S100A7,
KDM3A, SESN1, TAL1, SORD, PCSK1, JMJD6, GPSM2, RBP1, PGRMC2, USP3, IL1R2, POSTN, IFNG, CD99, HEXB, IDH2, ITGA5, JUN, DCXR, ARHGEF4, EMP2, VLDLR, GATA6, CBS, SPRR1B,
SERPINB3, KLK6, TCF12, GAD1, SLC35G2, TCEAL2, CUX2, KLK7, PXN, ERG, DDX41, ZMYM2, PEG3, AHNAK2, ECI2, COMT, MRPS30, HGD, GSTK1, UCP2, SLC3A2, TRIT1, LUC7L3, CPB2, NMI,
RUFY2, OSR2, INSR, SERPINA6, CNN1, SLC2A1, SLC25A6, MECOM, HAPLN1, HOXA5, JUP, CALHM2, ADGRG1, HSD11B1, TAF1D, MUC16, STON1, SEC63, NME4
